LJP006 BT20 24H-GDC-0941-10
Homo sapiens, Enrichr library LINCS L1000 Chem Pert

Set type: genes differentially expressed after treatment with a drug or compound
Resource: https://clue.io/

Up-regulated or higher (152):
ALDH2, RNASE1, DEPP1, CTSB, INSR, VAV3, CST1, TNFSF10, EIF1AY, DPP4, AAMDC, LY96, PCMTD2, GBP2, HNMT, SNX1, N4BP2L1, BTG1, ECHDC2, CREBL2, DDX3Y, WDR19, PGGHG, TMEM50A, CPD,
CBLB, LGALS8, BRD8, TRAK2, CAST, SOD2, CA12, C1RL, CALCOCO1, HMOX1, MYO6, GLRX, RB1CC1, GRN, PIK3IP1, IFITM1, SORL1, RPS4Y1, KLHL21, TMEM59, YPEL5, NR1D2, TANK, KLHL24, ABCA1,
TFPI, LZTFL1, SERINC1, HCLS1, CLU, CP, LY75, LOC220594, THY1, TXNIP, GABARAPL1, TNS1, ABHD4, SELENBP1, IDS, TNS3, MOAP1, ST6GAL1, MERTK, IGFBP1, RESF1, EFNA1, ARMCX1, CDK5RAP3, CYTH1,
SOS2, FAM8A1, PLCB1, LAMP2, DST, NSG1, SYF2, SLC38A1, ERBB3, ARHGEF12, FGG, MYLIP, MXRA7, SNHG32, TSC22D3, H2AC6, SAMSN1, MAP1LC3B, UBL3, ZNF91, GPX3, WDTC1, GLUL, SRSF5, FOXO4,
KDM3A, UBR2, TPP1, CA11, MST1, HECA, LXN, RAPGEF2, F13A1, FCGRT, MARCHF8, LBH, HOOK2, NBR1, HBP1, NCOA2, VPS13C, NUPR1, CCNG2, PMEL, MVP, CHI3L1, H1-2, CFB, RSRP1,
MXI1, RBM47, LMBRD1, UBE2B, HSD17B11, CCDC28A, SLC35E2B, TSG101, SMPDL3A, GAS6, PHF1, IDUA, OGT, SQSTM1, MT1F, KLHDC2, HDAC5, SELENOP, RALGDS, SOX4, BCL6, MT1X, CDC42BPA, MT1H, NEAT1,
MT1G, EAPP

Down-regulated or lower (97):
- AK4 (adenylate kinase 4)
- AKAP12 (A-kinase anchoring protein 12)
- ALDH1A3 (aldehyde dehydrogenase 1 family member A3)
- BZW2 (basic leucine zipper and W2 domains 2)
- C1QBP (complement C1q binding protein)
- CACYBP (calcyclin binding protein)
- CAVIN1 (caveolae associated protein 1)
- CCT2 (chaperonin containing TCP1 subunit 2)
- CD24 (CD24 molecule)
- CDC25A (cell division cycle 25A)
- CDC45 (cell division cycle 45)
- CDC6 (cell division cycle 6)
- CDK4 (cyclin dependent kinase 4)
- CENPN (centromere protein N)
- CENPU (centromere protein U)
- COTL1 (coactosin like F-actin binding protein 1)
- CSE1L (chromosome segregation 1 like)
- CYP1B1 (cytochrome P450 family 1 subfamily B member 1)
- DTL (denticleless E3 ubiquitin protein ligase adapter)
- EIF5A (eukaryotic translation initiation factor 5A)
- ELOVL6 (ELOVL fatty acid elongase 6)
- ENO1 (enolase 1)
- FABP4 (fatty acid binding protein 4)
- FABP5 (fatty acid binding protein 5)
- FASN (fatty acid synthase)
- FEN1 (flap structure-specific endonuclease 1)
- FLRT3 (fibronectin leucine rich transmembrane protein 3)
- FOSL1 (FOS like 1, AP-1 transcription factor subunit)
- GALNT7 (polypeptide N-acetylgalactosaminyltransferase 7)
- GINS1 (GINS complex subunit 1)
- GINS2 (GINS complex subunit 2)
- GPRC5A (G protein-coupled receptor class C group 5 member A)
- HNRNPAB (heterogeneous nuclear ribonucleoprotein A/B)
- HSPA4 (heat shock protein family A (Hsp70) member 4)
- HSPA8 (heat shock protein family A (Hsp70) member 8)
- HSPD1 (heat shock protein family D (Hsp60) member 1)
- HSPH1 (heat shock protein family H (Hsp110) member 1)
- ID1 (inhibitor of DNA binding 1)
- IGFBP5 (insulin like growth factor binding protein 5)
- IRAK1 (interleukin 1 receptor associated kinase 1)
- KRT17 (keratin 17)
- LIMCH1 (LIM and calponin homology domains 1)
- LMNB1 (lamin B1)
- LPL (lipoprotein lipase)
- LSM4 (LSM4 homolog, U6 small nuclear RNA and mRNA degradation associated)
- MAGEA12 (MAGE family member A12)
- MAGEA3 (MAGE family member A3)
- MCM10 (minichromosome maintenance 10 replication initiation factor)
- MCM3 (minichromosome maintenance complex component 3)
- MCM4 (minichromosome maintenance complex component 4)
- MCM5 (minichromosome maintenance complex component 5)
- MCM7 (minichromosome maintenance complex component 7)
- MFSD12 (major facilitator superfamily domain containing 12)
- MICAL2 (microtubule associated monooxygenase, calponin and LIM domain containing 2)
- MRPL12 (mitochondrial ribosomal protein L12)
- MYBL1 (MYB proto-oncogene like 1)
- MYBL2 (MYB proto-oncogene like 2)
- NOLC1 (nucleolar and coiled-body phosphoprotein 1)
- NPM1 (nucleophosmin 1)
- NRG1 (neuregulin 1)
- ODC1 (ornithine decarboxylase 1)
- PDXK (pyridoxal kinase)
- PEA15 (proliferation and apoptosis adaptor protein 15)
- PFKP (phosphofructokinase, platelet)
- PMP22 (peripheral myelin protein 22)
- PNP (purine nucleoside phosphorylase)
- PPARG (peroxisome proliferator activated receptor gamma)
- PPIF (peptidylprolyl isomerase F)
- PPP3CA (protein phosphatase 3 catalytic subunit alpha)
- PRKACB (protein kinase cAMP-activated catalytic subunit beta)
- PYCR1 (pyrroline-5-carboxylate reductase 1)
- RAD51 (RAD51 recombinase)
- RANBP1 (RAN binding protein 1)
- S100A2 (S100 calcium binding protein A2)
- S100A7 (S100 calcium binding protein A7)
- S100P (S100 calcium binding protein P)
- SDF2L1 (stromal cell derived factor 2 like 1)
- SFN (stratifin)
- SHCBP1 (SHC binding and spindle associated 1)
- SPRR1A (small proline rich protein 1A)
- SRM (spermidine synthase)
- STRA13
- TCP1 (t-complex 1)
- TFRC (transferrin receptor)
- TGFA (transforming growth factor alpha)
- TIMELESS (timeless circadian regulator)
- TIPIN (TIMELESS interacting protein)
- TLCD3A (TLC domain containing 3A)
- TMEM47 (transmembrane protein 47)
- TPM1 (tropomyosin 1)
- TRIP13 (thyroid hormone receptor interactor 13)
- TUBB (tubulin beta class I)
- TUBB4B (tubulin beta 4B class IVb)
- TUBB6 (tubulin beta 6 class V)
- TYMS (thymidylate synthetase)
- WSB2 (WD repeat and SOCS box containing 2)
- YWHAH (tyrosine 3-monooxygenase/tryptophan 5-monooxygenase activation protein eta)
